Set: Betamethasone dipropionate_HEC-1-A
Species: Homo sapiens
Database: Harmonizome dataset Tahoe Therapeutics Tahoe 100M Perturbation Atlas
Description: Betamethasone dipropionate perturbation in HEC-1-A cell line (Tahoe Therapeutics)
Set type: drug perturbation
Association: gene-drug perturbation associations by differential expression of gene following drug perturbation
Measurement: gene expression by RNA-seq

Increased expression (100):
IGFBP3, APP, LDHA, EGFR, TMSB4X, ANXA1, EEF2, KRT7, NPM1, DLC1, HSPA5, LIMCH1, TXNRD1, ENO1, PPP1R15A, PPP2R2A, BICD1, WDR43, RNF145, DSCAML1, RPL3, GARS1, GULP1, YWHAE, KDM3A,
YWHAG, LITAF, MATR3, PKM, HNRNPU, ZC3HAV1, SCD, LUC7L3, FXR1, RSL1D1, HNRNPDL, HSPA8, HSPA9, HNRNPA1, EIF4A2, FNBP1L, ANKRD10, CCNL1, LMNA, TFRC, USP3, RPL13A, SLC38A1, POU5F1, TES,
VEGFA, HKDC1, SPTBN1, ZBTB20, KMT2E, DDIT4, ACACA, VMP1, PSD3, TNIP1, UTRN, G3BP2, EREG, CLDN1, TNS3, TCERG1, CNBP, KRT18, PALS2, RANBP2, MKLN1, ITPR3, SLC7A11, SOD2, SINHCAF,
PATJ, NFKBIA, LARS1, CD47, PUM1, TCF12, TULP4, EIF3E, SLC25A36, SLTM, TRIM2, ZC3H11A, GLIS3, PRKAR1A, MINDY2, ELF3, NCKAP1, IARS1, SRRM1, TNRC6B, EPRS1, LGR4, TCEA1, MXI1, SH3KBP1

Decreased expression (100):
- GAPDH (glyceraldehyde-3-phosphate dehydrogenase)
- HSP90AA1 (heat shock protein 90 alpha family class A member 1)
- GBE1 (1,4-alpha-glucan branching enzyme 1)
- PRELID2 (PRELI domain containing 2)
- HSP90B1 (heat shock protein 90 beta family member 1)
- DCBLD2 (discoidin, CUB and LCCL domain containing 2)
- FHIT (fragile histidine triad diadenosine triphosphatase)
- TOP2A (DNA topoisomerase II alpha)
- FTL (ferritin light chain)
- RPS19 (ribosomal protein S19)
- MT2A (metallothionein 2A)
- WWOX (WW domain containing oxidoreductase)
- RAD51B (RAD51 paralog B)
- ACTG1 (actin gamma 1)
- MACROD2 (mono-ADP ribosylhydrolase 2)
- RPLP1 (ribosomal protein lateral stalk subunit P1)
- TMSB10 (thymosin beta 10)
- RPL23 (ribosomal protein L23)
- SMC4 (structural maintenance of chromosomes 4)
- RPL35A (ribosomal protein L35a)
- RPS6 (ribosomal protein S6)
- RPL12 (ribosomal protein L12)
- RPS8 (ribosomal protein S8)
- ASPH (aspartate beta-hydroxylase)
- S100A10 (S100 calcium binding protein A10)
- IMMP2L (inner mitochondrial membrane peptidase subunit 2)
- RPL32 (ribosomal protein L32)
- TEAD1 (TEA domain transcription factor 1)
- LPP (LIM domain containing preferred translocation partner in lipoma)
- RUNX1 (RUNX family transcription factor 1)
- VCL (vinculin)
- SNX14 (sorting nexin 14)
- S100A9 (S100 calcium binding protein A9)
- TJP1 (tight junction protein 1)
- CDCP1 (CUB domain containing protein 1)
- RPLP0 (ribosomal protein lateral stalk subunit P0)
- RPL31 (ribosomal protein L31)
- OGA (O-GlcNAcase)
- RPL19 (ribosomal protein L19)
- RAP1B (RAP1B, member of RAS oncogene family)
- HSPD1 (heat shock protein family D (Hsp60) member 1)
- HNRNPA2B1 (heterogeneous nuclear ribonucleoprotein A2/B1)
- BBX (BBX high mobility group box domain containing)
- FLNA (filamin A)
- RPL35 (ribosomal protein L35)
- HMGB1 (high mobility group box 1)
- FER (FER tyrosine kinase)
- CENPF (centromere protein F)
- ZSWIM6 (zinc finger SWIM-type containing 6)
- ITGB1 (integrin subunit beta 1)
- DIAPH3 (diaphanous related formin 3)
- TUBB4B (tubulin beta 4B class IVb)
- METTL15 (methyltransferase 15, mitochondrial 12S rRNA N4-cytidine)
- ANLN (anillin, actin binding protein)
- PCLO (piccolo presynaptic cytomatrix protein)
- RPL28 (ribosomal protein L28)
- RPS12 (ribosomal protein S12)
- INTS6 (integrator complex subunit 6)
- ECT2 (epithelial cell transforming 2)
- FHIP1A (FHF complex subunit HOOK interacting protein 1A)
- TAX1BP1 (Tax1 binding protein 1)
- VEZT (vezatin, adherens junctions transmembrane protein)
- PMEPA1 (prostate transmembrane protein, androgen induced 1)
- NRIP1 (nuclear receptor interacting protein 1)
- KDM4C (lysine demethylase 4C)
- MAP3K2 (mitogen-activated protein kinase kinase kinase 2)
- LRCH3 (leucine rich repeats and calponin homology domain containing 3)
- WWC1 (WW and C2 domain containing 1)
- RPS27 (ribosomal protein S27)
- AHNAK (AHNAK nucleoprotein)
- OSBPL10 (oxysterol binding protein like 10)
- RPS11 (ribosomal protein S11)
- ALCAM (activated leukocyte cell adhesion molecule)
- MT1X (metallothionein 1X)
- NEDD4L (NEDD4 like E3 ubiquitin protein ligase)
- AGAP1 (ArfGAP with GTPase domain, ankyrin repeat and PH domain 1)
- RSF1 (remodeling and spacing factor 1)
- RAB3IP (RAB3A interacting protein)
- RPL11 (ribosomal protein L11)
- RPLP2 (ribosomal protein lateral stalk subunit P2)
- SPAG9 (sperm associated antigen 9)
- JMJD1C (jumonji domain containing 1C)
- KTN1 (kinectin 1)
- TUSC3 (tumor suppressor candidate 3)
- CREB5 (cAMP responsive element binding protein 5)
- PDIA3 (protein disulfide isomerase family A member 3)
- RPL36 (ribosomal protein L36)
- ARL15 (ARF like GTPase 15)
- MYO1E (myosin IE)
- RPS14 (ribosomal protein S14)
- ATAD2 (ATPase family AAA domain containing 2)
- RPS15 (ribosomal protein S15)
- RHEX (regulator of hemoglobinization and erythroid cell expansion)
- LNPK (lunapark, ER junction formation factor)
- RASA2 (RAS p21 protein activator 2)
- RPL34 (ribosomal protein L34)
- XPO1 (exportin 1)
- MKI67 (marker of proliferation Ki-67)
- ITGA3 (integrin subunit alpha 3)
- TMTC2 (transmembrane O-mannosyltransferase targeting cadherins 2)
